Gene list: BA-02-RI19_1uM
Species: Homo sapiens
Database: Harmonizome dataset NIBR DRUG-seq U2OS MoA Box Gene Expression Profiles
Description: Dose=1uM, Sitagliptin, DP-IV) Inhibitors;DPP-IV;Dipeptidyl Peptidase IV (CD26 targeting DPP4 (Novartis, 4369359)
Link: https://pubchem.ncbi.nlm.nih.gov/compound/4369359
Set type: drug perturbation
Association: gene-drug perturbation associations by differential expression of gene following drug perturbation
Measurement: gene expression by RNA-seq

Increased expression (1):
- PPDPF (pancreatic progenitor cell differentiation and proliferation factor)
